Organism: Homo sapiens
Source: Harmonizome dataset Carcinogenome Chemical Perturbation Carcinogenicity Signatures
Set type: small molecule perturbation
Association: gene-small molecule perturbation associations by differential expression of gene following small molecule perturbation
Measurement: gene expression by L1000 assay

Increased expression (32):
ZNF589, ABHD4, TXNRD1, NUCB2, ABCC5, AMDHD2, UBQLN2, CYCS, CIAO3, SKIC8, E2F2, STK10, VGLL4, NOSIP, GATA3, PLSCR1, ABCB6, PEX11A, CEBPD, DIPK1A, UGDH, EIF4EBP1, POLD4, CNPY3, AKR1C3,
CDC45, TRIB3, PARP2, CEBPZ, MVP, CCP110, GLRX

Decreased expression (29):
- PSRC1 (proline and serine rich coiled-coil 1)
- BUB1B (BUB1 mitotic checkpoint serine/threonine kinase B)
- GNAS (GNAS complex locus)
- NUP93 (nucleoporin 93)
- PUF60 (poly(U) binding splicing factor 60)
- UBE2C (ubiquitin conjugating enzyme E2 C)
- CCNA2 (cyclin A2)
- CDC20 (cell division cycle 20)
- SNX11 (sorting nexin 11)
- PLK1 (polo like kinase 1)
- AURKB (aurora kinase B)
- RPS4Y1 (ribosomal protein S4 Y-linked 1)
- MELK (maternal embryonic leucine zipper kinase)
- MYBL2 (MYB proto-oncogene like 2)
- LDHD (lactate dehydrogenase D)
- CCNB2 (cyclin B2)
- DHRS7 (dehydrogenase/reductase 7)
- TOP2A (DNA topoisomerase II alpha)
- YKT6 (YKT6 vesicular SNARE protein)
- SUV39H1 (SUV39H1 histone lysine methyltransferase)
- BIRC5 (baculoviral IAP repeat containing 5)
- CTSL (cathepsin L)
- HERPUD1 (homocysteine inducible ER protein with ubiquitin like domain 1)
- ID2 (inhibitor of DNA binding 2)
- LSM6 (LSM6 homolog, U6 small nuclear RNA and mRNA degradation associated)
- TMEM109 (transmembrane protein 109)
- CDK1 (cyclin dependent kinase 1)
- CCNB1 (cyclin B1)
- HOXB13 (homeobox B13)

Gene list: CRCGN014_HEPG2_24H:L19
tetrakis(hydroxymethyl)phos-phonium chloride 40.2 um perturbation at 24 h in HEPG2 (Carcinogenome)
